# L-Thyroxine (sodium salt pentahydrate)_NCI-H1573

Organism: Homo sapiens
Source: Harmonizome dataset Tahoe Therapeutics Tahoe 100M Perturbation Atlas
Set type: drug perturbation
Association: gene-drug perturbation associations by differential expression of gene following drug perturbation
Measurement: gene expression by RNA-seq

L-Thyroxine (sodium salt pentahydrate) perturbation in NCI-H1573 cell line (Tahoe Therapeutics)

Increased expression (100):
- GAPDH (glyceraldehyde-3-phosphate dehydrogenase)
- THSD4 (thrombospondin type 1 domain containing 4)
- EGFR (epidermal growth factor receptor)
- FNDC3B (fibronectin type III domain containing 3B)
- KCNMA1 (potassium calcium-activated channel subfamily M alpha 1)
- MCL1 (MCL1 apoptosis regulator, BCL2 family member)
- LAMC2 (laminin subunit gamma 2)
- PITPNC1 (phosphatidylinositol transfer protein cytoplasmic 1)
- MT2A (metallothionein 2A)
- ITGB1 (integrin subunit beta 1)
- MSN (moesin)
- SLTM (SAFB like transcription modulator)
- HSP90AA1 (heat shock protein 90 alpha family class A member 1)
- HSPA8 (heat shock protein family A (Hsp70) member 8)
- MACF1 (microtubule actin crosslinking factor 1)
- CEMIP (cell migration inducing hyaluronidase 1)
- STC1 (stanniocalcin 1)
- FAM13A (family with sequence similarity 13 member A)
- CAV2 (caveolin 2)
- NDRG1 (N-myc downstream regulated 1)
- AKAP12 (A-kinase anchoring protein 12)
- ERRFI1 (ERBB receptor feedback inhibitor 1)
- TNFAIP8 (TNF alpha induced protein 8)
- HIVEP2 (HIVEP zinc finger 2)
- GBE1 (1,4-alpha-glucan branching enzyme 1)
- PDLIM5 (PDZ and LIM domain 5)
- HSP90B1 (heat shock protein 90 beta family member 1)
- MAP3K20 (mitogen-activated protein kinase kinase kinase 20)
- TANC2 (tetratricopeptide repeat, ankyrin repeat and coiled-coil containing 2)
- SMAD3 (SMAD family member 3)
- RPS2 (ribosomal protein S2)
- HERC4 (HECT and RLD domain containing E3 ubiquitin protein ligase 4)
- ITGA2 (integrin subunit alpha 2)
- PPFIBP1 (PPFIB scaffold protein 1)
- KMT2E (lysine methyltransferase 2E (inactive))
- GRB10 (growth factor receptor bound protein 10)
- AKAP13 (A-kinase anchoring protein 13)
- GOLGA4 (golgin A4)
- ANKRD12 (ankyrin repeat domain 12)
- CALM1 (calmodulin 1)
- BCAR3 (BCAR3 adaptor protein, NSP family member)
- RPL37A (ribosomal protein L37a)
- NDUFV2 (NADH:ubiquinone oxidoreductase core subunit V2)
- DTNA (dystrobrevin alpha)
- PTPN12 (protein tyrosine phosphatase non-receptor type 12)
- GRAMD1B (GRAM domain containing 1B)
- RPS6 (ribosomal protein S6)
- BZW1 (basic leucine zipper and W2 domains 1)
- IMMP2L (inner mitochondrial membrane peptidase subunit 2)
- BACE2 (beta-secretase 2)
- PDE8A (phosphodiesterase 8A)
- ESYT2 (extended synaptotagmin 2)
- GSK3B (glycogen synthase kinase 3 beta)
- KTN1 (kinectin 1)
- CDCP1 (CUB domain containing protein 1)
- RPS3 (ribosomal protein S3)
- NFKB1 (nuclear factor kappa B subunit 1)
- INTS6 (integrator complex subunit 6)
- TPM3 (tropomyosin 3)
- SLCO4A1 (solute carrier organic anion transporter family member 4A1)
- PYGL (glycogen phosphorylase L)
- ANKRD37 (ankyrin repeat domain 37)
- IGFBP5 (insulin like growth factor binding protein 5)
- RPLP1 (ribosomal protein lateral stalk subunit P1)
- ELL2 (elongation factor for RNA polymerase II 2)
- PTPRM (protein tyrosine phosphatase receptor type M)
- ITSN2 (intersectin 2)
- LANCL2 (LanC like glutathione S-transferase 2)
- PLS3 (plastin 3)
- CEACAM6 (CEA cell adhesion molecule 6)
- UBA6 (ubiquitin like modifier activating enzyme 6)
- ENO1 (enolase 1)
- SLK (STE20 like kinase)
- PSD3 (pleckstrin and Sec7 domain containing 3)
- ACTR3 (actin related protein 3)
- DSPP (dentin sialophosphoprotein)
- GPHN (gephyrin)
- MYH9 (myosin heavy chain 9)
- POTEF (POTE ankyrin domain family member F)
- HSP90AB1 (heat shock protein 90 alpha family class B member 1)
- ACTN1 (actinin alpha 1)
- FNIP1 (folliculin interacting protein 1)
- SAMD4A (sterile alpha motif domain containing 4A)
- TPM4 (tropomyosin 4)
- ETS1 (ETS proto-oncogene 1, transcription factor)
- CPE (carboxypeptidase E)
- RPL7 (ribosomal protein L7)
- NRIP1 (nuclear receptor interacting protein 1)
- RNF149 (ring finger protein 149)
- SEC61G (SEC61 translocon subunit gamma)
- RPS12 (ribosomal protein S12)
- DOCK4 (dedicator of cytokinesis 4)
- KMT5B (lysine methyltransferase 5B)
- DDIT4 (DNA damage inducible transcript 4)
- SNX9 (sorting nexin 9)
- SUMF1 (sulfatase modifying factor 1)
- MYO1E (myosin IE)
- ACBD3 (acyl-CoA binding domain containing 3)
- RPS17 (ribosomal protein S17)
- SCEL (sciellin)

Decreased expression (100):
TXNRD1 ERO1A PTGS2 FTH1 GCLC OSMR CES1 GPRC5A AHNAK UBC TMTC2 NAMPT HSPA5 HDLBP H1-0 ABLIM1 PATJ TES ARIH1 CD55 MGST1 ARL6IP1 DSCAM AKR1C1 GM2A
SLC7A11 CANX BRWD1 ANXA2 AGO2 ZC3H11A LRP1B LMO7 SCD CYP24A1 ANKLE2 LGALS12 TRAPPC9 SLC38A2 DDX5 TBC1D22A ANKRD10 MGAT4C CTNNA1 SRGAP1 SCLT1 LAMA4 RICTOR SMIM14 RAD21
PGK1 RNF169 ITFG1 EMP1 MARF1 ST14 USP9X MYO6 SOD2 NCOA3 TKT ECT2 RAB1A ARF1 FRMD4B TOP1 ZBTB20 NDE1 RERE IGF1R TAOK1 MKI67 ASH1L ZMYND8 EXOC6B
OGA EFNA5 MDM2 NFE2L2 BLZF1 PPP1R15B WDR45B ABL2 SLC6A6 YTHDC1 DOCK5 HBP1 CCND1 NF1 FRY TRIM56 SEMA4B UBAP1 HLA-B PARP14 UGDH STAT1 ATP1B1 GCLM ASPH
